Gene list: Nutlin-3a GSE50650 mcf7:361
Species: Homo sapiens
Database: Enrichr library MCF7 Perturbations from GEO
Study: GSE50650
Set type: genes differentially expressed in MCF7 cells after a perturbation
Resource: http://www.ncbi.nlm.nih.gov/geo/

Up-regulated or higher (226):
DUSP13B, ZNF423, SERTAD1, LCAT, PRO2214, CCDC90B, TP53INP1, ALDH3A1, SLC6A19, ISCU, LRATD1, P3H2, TP53INP2, PSCA, COL2A1, SHC4, EFCAB10, LCE1E, TREM2, BEX4, NPY1R, MYCBPAP, RTP4, UGT3A2, PRODH,
GATA5, OASL, ACP5, NACC2, AQP3, PODNL1, GLIPR2, DHRS3, PURPL, EPHA2, FRMPD2, TIGAR, TMPRSS4, DRAXIN, SESN1, LRP1, BIK, CDIP1, PLPPR3, PANK1, SLC12A4, HTRA4, DKK1, MYO1A, ISM1,
PLK3, REEP2, OR11A1, NOTCH1, SLC7A8, ANKRA2, GADD45A, CYGB, FAXDC2, AK1, PITPNM3, GAMT, FBXO44, TMEM40, SMIM10L2B, ACTA2, MAGEB6, ASPG, SLC60A1, XG, ZMAT3, UBASH3B, EPHX1, PHPT1, GRIN2C,
MCC, CELA3B, MAGEC2, KRT17, ZPBP, FETUB, DPYSL4, HES2, LACC1, GLS2, MAPRE3, SPATA18, INKA2, TNFRSF14, PDE4A, APOBEC3H, CEACAM1, TAP1, LGALS7B, ZNF473CR, PIK3IP1, CHRNA3, SPRR4, EI24, LY6D,
CATSPERQ, CROT, GAST, DGKA, EPS8L2, SNAI3, CST6, RNF157-AS1, LOC727916, ADIRF, LDLRAD1, TNFRSF10C, IL17F, RNF19B, LGALS7, RPS27L, TRIAP1, NTF4, PRKY, MDM2, ID3, FXYD3, KANK3, TMBIM1, BIRC3,
RTL5, HSD17B7, UGT1A6, INSYN2A, PID1, LUM, BTG2, GPR87, SMIM10L2A, TMEM176B, GDF15, ZNF219, SMARCA1, STEAP3, RIN1, FBXO2, CHST6, SERPINF1, LCE2A, AKR1C3, HOXD3, TSPYL2, TMEM217, CDKN1A, RGMA,
RGS20, GABRD, AKR1B1, INPP5D, PPY, SYTL1, JAG1, CCNG1, WNT4, SPANXA1, RRAD, PROCR, RASAL1, ZNF488, GM2A, CCK, PLAU, SERPINB5, TP53TG1, CLCA2, ANK1, LCE1F, CRYAB, TYMSOS, SACK1F,
TLR2, GGTA1P, ABCG4, HUS1B, ASPA, ZNF750, RTN1, KCNB1, HHAT, FOSL1, CGB3, PSTPIP2, NTN4, HSPA4L, DNAI3, RRM2B, BLNK, PCBP4, ZNF540, FAS, ETV7, SLC52A1, NINJ1, FGF18, MIMS2,
IKBIP, FDXR, AEN, ENTPD3, MIR22HG, PTAFR, LCE3B, KIAA0513, UNC5B-AS1, FBXO22, PROM2, HSD17B14, CDH16, KRT15, ZNF469, APOBEC3C, PHLDA3, TNFSF10, DQX1, AKR1B10, CPXM2, PVALB, RALGDS, NCKAP1L, VWCE,
TP53I3

Down-regulated or lower (374):
ORC1, PPM1E, KIF18B, SHCBP1, KIF15, CDCA7L, MKI67, XRCC2, DPYSL2, NDC80, ACACB, PIF1, RBL1, CDT1, MT1B, UBL7-DT, MIR924HG, NUF2, CDC45, H3C15, SUV39H1, RIBC2, HCN4, IGFLR1, RFC3,
LOC650293, PIMREG, SCLT1, CENPU, MAD2L1, CDC25A, WDR62, LOC100506699, RDH12, UHRF1, FLJ36840, HMGB2, PSAT1, INHBE, C1QTNF3, DAND5, NRGN, ESPL1, TUBA1A, GALNT16, CDC25C, RAD51AP1, RUMY4, CKAP2L, PSMC3IP,
KIF26A, VLDLR-AS1, ATF4, OIP5, KIFC1, CDK1, ALDH1L2, CENPE, MARS1, MT1F, SLF1, KNSTRN, MT2A, GPX8, ZWINT, EXO1, SFR1, FEN1, TUBA1B, TROAP, COLGALT2, CKS1B, SPDYE5, NEK2, ARHGEF39,
EME1, CENPO, MCM2, MNS1, SLC1A4, PBK, CHAF1A, CLSPN, CTNNAL1, NCAPD3, BRCA1, BCL2L12, RFC4, ANLN, RAD54L, C5, SAPCD1, E2F2, CCNE2, ORC6, FAM111B, HAUS8, HIRIP3, UMODL1, DLGAP5,
LOC142937, GAS2L3, C1QTNF2, CENPF, SGO2, CENPH, KIF20A, C5orf34, POLA2, PYCR1, CCNB1, PHF19, FANCA, SPC25, ACSM3, CENPI, SNHG1, TMPRSS11B, BRIP1, TMEM161B-DT, TPX2, CHEK1, C4orf46, FANCI, TMPO,
CBX3P2, BUB1, LOC100272216, ANKRD36BP2, MIS18BP1, RDM1, E2F8, MT1X, TNFAIP2, KIF4A, AUNIP, RNASEH2A, TCF7L1, E2F1, FOXM1, C2CD4C, NPTX1, TUBB, MMS22L, TK1, H1-3, GASK1A, HJURP, STMND1, TUBA1C,
TRIP13, WDR76, PRIM1, SMC4, TRAIP, DHTKD1, WIPF3, NUSAP1, PAQR4, CDC7, ERCC6L, KIF2C, FANCE, MCM5, RACGAP1, CCNB3, POLD1, LOC81691, PCAT4, FIGNL1, HELLS, KHK, MTHFD1, NRM, LOC727820,
AURKA, LMNB1, PKMYT1, LOC102724631, TOP2A, MTFR2, BLM, AURKB, MND1, VRK1, KIAA0485, KIF22, CDC20, CHAF1B, SPDL1, CNTRL, PEG10, FANCG, TACC3, TICRR, MT1G, PLK4, HMMR, DDIAS, ARHGAP11A,
SLC16A1, APOLD1, MYBL2, WDHD1, POLE2, FBXO5, TIPIN, RHEBL1, YARS1, SLITRK6, IL37, UBE2T, CENPA, CENPQ, TIMELESS, PTTG2, DUT, GINS3, LHX2, MCM7, DIAPH3, TNFRSF10D, PHGDH, DDX11, SLCO2A1,
CEP152, SMC2, PTGER2, TNS3, KIF11, DOK1, SELENOV, CYP39A1, TERT, ASNS, NCAPG, MASTL, PRIM2, POC1A, RTKN2, CIT, MIS18A, KIF23, SPC24, PRC1, DNMT1, DMC1, SKA3, CDC6, RMI1,
H4C2, HROB, SASS6, BORA, TTK, LOC220077, H1-5, CCDC15, POLD3, RFC2, CENPN, BIRC5, RAD51, CENPM, GTSE1, MT1A, DNAJC9, LINC00342, DEPDC4, CHAC1, BUB1B, HASPIN, H4C3, FANCC, KIF18A,
CCNF, RAD54B, SLC7A11, CDCA5, TEDC2, STIL, KIF20B, TCF19, SLC7A1, NCAPG2, IQGAP3, CDCA7, FLT3, CEP55, POTEE, CEP57L1, SGO1, CDKN2C, GINS2, CENPL, MCM8, SMG1P5, MCM10, RECQL4, KIAA1652,
DEPDC1, GPR19, ZGRF1, CEP72, CDCA2, KIF14, DNA2, LOC100133920, RRM1, CDCA8, SPAG5, HPDL, DMBX1, ZWILCH, KPNA2, LOXL3, MELK, POTEG, PCK2, FANCD2, MCM3, AARS1, DSN1, NMU, ASPM,
CDKN3, CBS, CDCA3, DEPDC1B, INCENP, POLA1, GINS1, MCM6, MIRLET7BHG, ASF1B, DONSON, CCDC150, FAM161A, POTED, MCM4, H4C13, SYCE2, OSBPL6, RRM2, PRICKLE1, ATAD5, SKA1, LOC399815, DTL, CCNA2,
TRMU, FAR2P1, C9orf40, KNTC1, MT1H, FANCB, BARD1, PI3, GFI1, PLK1, NCAPH, APOBEC3B, YBX2, DSCC1, MTHFD1L, PTTG1, ATAD2, PCOLCE2, POLQ, POTEC, ESCO2, SLC43A1, TBX10, ANKRD36
